CRCGN017_MCF10A.TP53.M_24H:P11
Homo sapiens, Harmonizome dataset Carcinogenome Chemical Perturbation Carcinogenicity Signatures

o-anisidine.hcl 33.49 um perturbation at 24 h in MCF10A.TP53.M (Carcinogenome)

Set type: small molecule perturbation
Association: gene-small molecule perturbation associations by differential expression of gene following small molecule perturbation
Measurement: gene expression by L1000 assay

Increased expression (193):
MYLK, AGL, IKBKE, KLHL21, CNPY3, ACTG2, PSMB10, TGFB3, MYH11, CNN1, WIF1, FOS, PTGDS, CD48, LRRC47, CP, PLAAT4, IKZF1, KLHDC2, ACAA1, SLC7A7, CCR5, CNPY3-GNMT, PVRIG, SH3BP5,
UGDH, SLC27A3, RIN2, ACKR5, ADAMTSL3, PLA2G2D, C4A, DNAJC11, OR7C2, H2AZ2, SLC31A2, NOSIP, CD3E, C3AR1, SLC6A3, SHC3, COL11A1, WNT16, CCR8, PODNL1, CXCR6, BLNK, P2RX7, DFFA, SRD5A2,
GPRC5C, TLR5, ACP3, PLA2G4A, KCNJ2, IDO1, PLN, CXCL9, PCK2, GZMK, SARAF, SLAMF8, MTOR, DGCR2, MAOB, KHDC1L, CLEC7A, ACTA2, RORC, ZNF395, TLR3, ELSPBP1, TAGLN, EDNRA, CD8A,
MMP2, CERK, CMKLR1, PLEKHG5, CNTN2, RARRES2, NNMT, COL8A2, IGSF6, PEX14, CYP2C19, CXXC4, HLA-DMB, PKD2L1, CXCL13, CD2, NAA11, SUSD4, DES, SLC35E3, MILR1, RAB21, NOC2L, PLEKHS1, PTN,
ADAMTS12, GZMA, MSMB, NUPR1, C3, CD72, KREMEN2, TBC1D2, MYL9, CIAO3, HIVEP3, C5, MXD3, MPC2, CA7, PIK3C2G, PID1, ZAP70, PDGFC, DENND2D, ZFPM2, FGD2, RAB40C, MUC4, CFAP74,
FDX1, LDLRAD4, GNLY, CCDC87, COL10A1, CASD1, VTCN1, GPR65, RGCC, TBPL1, NFKBIE, NCAN, ANAPC2, LILRA4, ORM2, MPO, CXCL11, MMP9, TMEM94, PPOX, CYP4B1, TMEM212, TCIRG1, RAB20, SDF4,
GPR21, EGLN3, DMXL2, CLXN, DIP2A, CXCL10, GRK3, LOC128966570, DOCK4, ABL1, LMAN1L, OR1F1, AIFM2, MEIS2, SH3BGRL, NUAK1, RHOH, TFRC, CDK18, DAAM2, ALG12, CBX8, SOCS1, CHST1, CPSF4,
DND1, PARK7, SCGB1D2, A2M, KCNMB1, POLR1E, SCPEP1, CNGA1, SIDT1, KLHL1, TRIM13, IRAG2, CAPN1, CCL19, IL7R, KRT5, APOL6, EVI2A

Decreased expression (59):
- MSN (moesin)
- DNM1L (dynamin 1L)
- HMG20B (high mobility group 20B)
- IFRD2 (interferon related developmental regulator 2)
- KDM3A (lysine demethylase 3A)
- CLTB (clathrin light chain B)
- SEMA3B (semaphorin 3B)
- CAPRIN2 (caprin family member 2)
- MTERF3 (mitochondrial transcription termination factor 3)
- YARS2 (tyrosyl-tRNA synthetase 2)
- UQCR10 (ubiquinol-cytochrome c reductase, complex III subunit X)
- TMEM147 (transmembrane protein 147)
- PTTG1IP (PTTG1 interacting protein)
- ERGIC2 (ERGIC and golgi 2)
- CDK4 (cyclin dependent kinase 4)
- HSPA1A (heat shock protein family A (Hsp70) member 1A)
- TUFM (Tu translation elongation factor, mitochondrial)
- SERPINB6 (serpin family B member 6)
- LGALSL (galectin like)
- CXCL3 (C-X-C motif chemokine ligand 3)
- DONSON (DNA replication fork stabilization factor DONSON)
- DDA1 (DET1 and DDB1 associated 1)
- CBR1 (carbonyl reductase 1)
- BASP1 (brain abundant membrane attached signal protein 1)
- TNFRSF12A (TNF receptor superfamily member 12A)
- TDRD7 (tudor domain containing 7)
- AXIN1 (axin 1)
- NDUFAF3 (NADH:ubiquinone oxidoreductase complex assembly factor 3)
- GIPC1 (GIPC PDZ domain containing family member 1)
- SMAGP (small cell adhesion glycoprotein)
- TMEM115 (transmembrane protein 115)
- BMAL2 (basic helix-loop-helix ARNT like 2)
- NT5DC2 (5'-nucleotidase domain containing 2)
- MED21 (mediator complex subunit 21)
- RANGRF (RAN guanine nucleotide release factor)
- UTP11 (UTP11 small subunit processome component)
- ATP1A4 (ATPase Na+/K+ transporting subunit alpha 4)
- CEP112 (centrosomal protein 112)
- PSMC4 (proteasome 26S subunit, ATPase 4)
- BMP6 (bone morphogenetic protein 6)
- TUBG1 (tubulin gamma 1)
- TNFRSF1A (TNF receptor superfamily member 1A)
- C1QBP (complement C1q binding protein)
- ZNF302 (zinc finger protein 302)
- SULT1B1 (sulfotransferase family 1B member 1)
- SERPINB2 (serpin family B member 2)
- DNTTIP2 (deoxynucleotidyltransferase terminal interacting protein 2)
- MAP2K2 (mitogen-activated protein kinase kinase 2)
- PPBP (pro-platelet basic protein)
- ATP6V0E1 (ATPase H+ transporting V0 subunit e1)
- ENO2 (enolase 2)
- NCOA6 (nuclear receptor coactivator 6)
- INTS12 (integrator complex subunit 12)
- OLA1 (Obg like ATPase 1)
- WASHC3 (WASH complex subunit 3)
- MKRN2 (makorin ring finger protein 2)
- GNG5 (G protein subunit gamma 5)
- TTC4 (tetratricopeptide repeat domain 4)
- CTPS1 (CTP synthase 1)
